Gene set: MFSD10
Species: Homo sapiens
Database: Harmonizome dataset CM4AI KOLF21J CRISPRi Gene Perturbation Atlas
Description: major facilitator superfamily domain containing 10. This gene encodes a member of the major facilitator superfamily of transporter proteins. The encoded protein likely functions in efflux of organic anions, including the non-steroidal anti-inflammatory drugs indomethacin and diclofenac. Alternatively spliced transcript variants have been described. [provided by RefSeq, Mar 2009] (NCBI Entrez Gene Database, 10227)
Set type: gene perturbation
Association: gene-gene perturbation associations by differential expression of gene A following perturbation of gene B
Measurement: gene expression by RNA-seq

Increased expression (247):
SLC28A2, SPATS1, DBH, TPH1, DPRX, ITGB3, SLC26A1, TUBB1, KLK15, IL22RA1, PARVG, FAM209B, DYDC1, C16orf78, GLRA3, ATP13A4, HTR4, DRC1, C7orf57, GH2, GLIPR1L2, LRRN4, PGM5, PTP4A1, TMEM61,
HBZ, F2, BMP5, CYP4A22, CIB3, CORO6, TSPAN8, MYL10, CCDC166, VSX1, PNOC, COL25A1, PTK6, CRYGN, SPINK13, TEX38, RD3, RP1, DNAAF1, TMEM215, OXER1, C5orf46, TAS2R41, STMN4, NPC1L1,
STX11, HBG2, SRGN, ITIH2, ADRB3, GALR2, TGM4, NKPD1, CLEC5A, CSAG2, OASL, NKX2-5, FPR1, COL19A1, RNF17, RHOXF2B, COL20A1, EDAR, LOC124901872, IL1R1, CCR4, MIP, PABPC1L2A, OR10AG1, SCRT1,
CYP3A4, MAG, AGTR1, PDE6C, DUSP10, SIGLEC7, ASB17, CD19, TSPAN1, SPINT3, ANKRD34A, C9orf152, HORMAD1, PCDHB6, NYAP2, MYO7A, NR1H4, OSTN, SACK1A, SCN2B, IGFL3, RAX, PGA5, NANOGNB, ENTPD8,
CER1, KLK11, KLK3, CHIT1, PRR35, IL9R, PRR29, RSPH10B, DNAAF6, ALDH3B2, MAP3K19, CAMK2A, BPIFB3, WFDC1, H2BW2, ETV3L, HAVCR1, CD5L, MYMK, B4GALNT1, PCDHAC1, CNGB1, NPY2R, SLC17A6, MB,
GOLGA8Q, MZB1, RAD9B, FAIM2, PNMA6F, DEFB135, NTN3, SOSTDC1, HNF4A, LHX2, SH2D1A, MYLK2, SPAAR, EFCC1, SLC36A3, CARD9, OR56B4, MR1, PTGS2, ANKRD33, WFDC10A, LAT, GFI1B, TFAP2A, ERMN,
PAG1, HSF5, GBP6, CALML6, ACSM4, ACKR2, CLDN16, OXGR1, FITM1, RETNLB, ARR3, S100A14, HCRT, POF1B, CTAGE9, DYNLT4, RGSL1, PYDC5, NAT16, LRTM2, PRELID3B, IDI2, HLA-G, KCNAB2, SEMA6D,
LEPR, HK2, DENND11, NETO1, CDKL3, TRPV4, IGFBP3, NAA15, E2F7, MTMR14, PIH1D2, MRM2, PLCZ1, GTSF1, S1PR5, FECH, QTGAL, RIPPLY3, RARS2, CMPK2, WDR46, CDC27, ASAP3, ANO8, SPATA2L,
ZFAT, ARHGAP27, PSMD11, EDA2R, GATAD2A, NUP98, RBM38, CFAP251, ITGA7, PTPRD, MEGF9, CKAP2L, PSENEN, SEC31B, PRPF8, ANKRD50, ELOVL6, ZNF813, PPRC1, CDKN1A, TNFRSF10C, ABHD17C, HMGCS1, PHF20L1, PSMD12,
PPIL3, PCSK5, ACER3, NEK8, NDUFV1, SGCD, IQSEC2, WIPF3, SLIT2, ASB18, TRIT1, L1CAM, CNTLN, TSPAN16, BBS5, EGFL6, GLRA1, FOXJ1, DKKL1, STMP1, RP2, TMEM192

Decreased expression (130):
ANPEP, KCNA3, KRT18, GRIN3B, GTF2A1L, GLB1L2, NTN5, HSPA12B, REC114, BBOF1, KLHL31, SPINK14, ZNF99, RNF39, DKK2, DNAAF8, ST18, TICAM1, NBPF8, SPMAP2L, KCNE2, F7, CALCA, PCP4L1, CD1D,
TTLL13, CRB1, GFRA3, MTTP, PDE7B, CXCL1, GAL3ST2, GABRR1, ALDH3B1, CFAP47, AKR7A3, F10, HUS1B, SLC11A1, SLC22A24, HSD11B1, ANKRD63, CLU, KPNA2, C2, ECT2L, QKI, MAFK, RPS6KA6, MPLKIP,
PARP15, NEK2, PCDHGA1, MRPL32, SLC44A2, CYB5R3, BAD, CAPN11, COA7, RBM48, PDXK, C1QTNF7, LMNTD2, MYLK4, TRIM45, LIN37, SRSF7, SLC7A6OS, WBP4, COMMD9, USP11, REC8, RXRA, RBPJL, POLR2J3,
CINP, TAFAZZIN, RFX8, UBE2D2, HES4, HAPLN2, GAB3, INSL3, TNFSF9, NRG2, ZHX1, MASP2, SIPA1, APOE, ZCCHC4, EDARADD, PGM2, GIP, VSIG1, SHISAL2A, RRP1B, KAT2B, LGALS3, ZFP57, SLC75A1,
KCNK6, CACNG6, SEC11C, GRB10, SEC14L6, SEMA6C, ITPA, SHC3, ALDH1L2, TAF9, PDCL3, CCDC66, DGCR8, DAGLA, LDHA, RGS12, DNAH6, PCSK1N, ARMC8, RAD54L2, NDUFA10, CLN8, ATXN2L, CCL2, GPA33,
P3H4, RRP15, PLPPR5, SCN5A, DPM3
